# LTBR

Organism: Homo sapiens
Source: Harmonizome dataset LINCS L1000 CMAP CRISPR Knockout Consensus Signatures
Set type: gene perturbation
Association: gene-gene associations by differential expression of gene A following perturbation of gene B
Measurement: gene expression by L1000 assay

lymphotoxin beta receptor (TNFR superfamily, member 3). This gene encodes a member of the tumor necrosis factor receptor superfamily. The major ligands of this receptor include lymphotoxin alpha/beta and tumor necrosis factor ligand superfamily member 14. The encoded protein plays a role in signalling during the development of lymphoid and other organs, lipid metabolism, immune response, and programmed cell death. Activity of this receptor has also been linked to carcinogenesis. Alternatively spliced transcript variants encoding multiple isoforms have been observed. [provided by RefSeq, Aug 2012] (NCBI Entrez Gene Database, 4055)

Increased expression (250):
TNFSF10, COG7, FIS1, ANXA3, CCNG1, IFI27, AKAP12, MYBPC1, GPRC5A, ISG15, MECOM, POLDIP2, TNNC1, FXYD3, STXBP2, MSMB, GYPC, SFRP1, NPM1, RSL1D1, ALDH1A3, ACTN2, FABP4, CCND1, IFI44L,
ARID4A, EEF1A2, RASSF2, NR2F2, RAB11FIP1, KRT13, GNAS, NIBAN1, RGS10, CADM1, MAL, LGALS3BP, ELOVL2, WFDC2, SNHG32, BEX3, LITAF, GPX1, MUC16, ANXA1, CXCL8, MOXD1, FGF13, GREB1, IFIT1,
USP13, CCNB1IP1, SERPINB8, MAGT1, RTN2, RPL36, ADH1B, PADI2, TIGAR, STOM, TNFAIP3, TARBP1, GDE1, UCHL1, SCGB1A1, NRN1, SNAP25, RPL26, ISG20, COL21A1, PEG3, IGBP1, ASAP1, TCEAL9, FGF9,
BST2, RPS14P3, WIF1, DHRS3, ATP6V1D, BTG3, ABLIM1, TTN, IFITM3, ATP6V1G1, BFAR, TAGLN2, RNF130, FOLR1, AK4, RBMS1, S100A7, IFITM1, LDB3, SEMA3A, HERPUD1, GPC3, PGC, SRPX2, ZNF277,
TPBG, YIPF5, C3, SYT1, DNAJA3, DEFB1, NDN, SMPX, ME2, VLDLR, CAMK2N1, PLIN3, PRMT1, MUC5AC, TPM4, ANXA2P2, PSAT1, BCAT1, NEDD9, SNAPC1, IL32, CD74, SLC6A14, MX2, FAM171A1,
TSPYL5, HSPD1, B2M, OXA1L, SGK1, SEZ6L2, DAZAP2, SELL, EIF4B, DAXX, IL6, EDN3, FHL1, ANXA5, POPDC3, RFC2, GABRP, EIF3E, MFAP5, NDUFAB1, ERBB4, AP1S2, PRKCQ, NME4, LRIG1,
ZNF467, UQCR11, FABP5, SYNGR2, CRABP1, SPARCL1, MYO1C, IRF8, MYL11, CAPNS1, MYOZ2, STMN2, MRPL33, CNN2, ODAM, MRPS33, NCOA4, MSX1, LAMTOR5, MYL1, JPT2, FPGS, PTCH1, ARPC1B, SP110,
RPP40, IL6ST, AP1S1, SEMA3B, CD48, TNNC2, LMO2, ADIPOQ, TNNI1, HIGD2A, TSPAN1, FABP7, TPM3, NOP16, ITIH5, ZBTB38, ASRGL1, CPVL, SHCBP1, MDFIC, PTGES, ALCAM, PDE4B, MT1E, IRS2,
ITGB3, TMEM268, TGFBR2, HMOX2, MPHOSPH8, TWF2, PTK2, GPR137B, SLC35G2, ADGRE1, PITPNC1, SRPRB, MED6, UQCRC2, NSA2, OPHN1, SOX17, PIGP, SAT1, ZNF652, TNIP1, SAMHD1, HTR2B, ZMAT3, TLR4,
GTPBP8, IFI16, CAPG, MKNK2, HLA-B, NANS, STATH, ACTA1, PTGER3, PTGIS, RGCC, YIPF6, TAC1, TFAP2C, PMAIP1, RPL35, LOXL2, RBM3, ATP6V0E1, IFIT3, MAGED2, LY96, FNBP1, PDZD2, AKAP8

Decreased expression (248):
SSBP2, MAP7, CHIC2, CDC20, CHI3L1, HS2ST1, ALOX5, CTSZ, MZB1, ANPEP, BGN, WDR7, AEBP1, POU2AF1, CPA3, TPSAB1, SLC38A1, HEPH, TMEM176B, ADIRF, PPP3CA, SLC39A8, PDGFRA, TXLNA, CXCL9,
STK26, SCRG1, TDO2, PCDH9, CPB1, PTK2B, OLFM4, DDAH1, AKR1C3, SOX9, MMP9, ZBTB18, C1QB, MAP3K5, FGFR3, PRSS3, VEGFA, RAPSN, SLC3A1, VNN1, SLC20A1, COMP, NOTCH2, GLOD4, LEF1,
SKIC2, CA12, ITGA8, HMGB2, CDKN1B, SERPINB5, LGALS4, RRAGA, CRISPLD2, TIMM22, CBX5, VCAM1, DGS2, KRT14, CXCL13, CD9, NMU, S100A4, IGFBP1, TMEM158, RAB8A, CYFIP2, IGLL1, CCL19, ADARB1,
SLC37A4, ENG, PLCB3, NNMT, MTCL1, MGAM, NID2, SRD5A1, DKFZP586I1420, SLC35D1, CDH17, BAHCC1, HSD17B2, SERPINE2, LRFN4, PKP1, GOLIM4, HNRNPH3, GUSB, IMPA2, PCP4, CLC, SLC2A6, MAF, ATP2A3,
CHST2, NTS, PRKCI, LUC7L3, PPP1R3C, ERG, GPSM2, PSD3, ATP1B1, EML3, SMAD7, NBPF10, KLHDC2, ENAH, AMIGO2, ELN, KANK1, DHRS11, S100A8, SCGB2A2, TGFB3, SELENOP, NDRG1, KRAS, CD38,
NEAT1, EPHX2, MAGEA3, PERP, PID1, RTN3, H2AX, NECTIN3, HNRNPA2B1, COL4A3, HMGB3, SKP2, DPM3, SEH1L, RTN1, ANGPT1, C2CD5, CYP39A1, WT1, CEACAM6, SLC14A1, ZNF329, MPRIP, SERPINI1, INTS1,
RCAN2, RANGAP1, POLD2, MYO1D, ARHGAP22, HIP1R, XYLT1, RNF19B, SLC7A5, YWHAH, QPCT, DPYSL2, ID1, TMEM176A, GRAMD4, SNAI2, DDX3X, ANGPTL2, ZZEF1, PSMF1, LEPROTL1, C11orf71, CHD1L, CDH1, CYBB,
LGR4, GATAD2A, ACSL5, ZMIZ1, CD209, SATB2, MFAP3L, MAEA, PDGFC, SIRT3, PLPP3, CD1E, SERPINA1, MED13L, CPT1A, APLP2, FST, DHRS1, SNRNP40, TAX1BP3, TAF5, P2RX1, FIP1L1, SRPK2, JAG1,
SMC1A, PLA2G7, REG1B, SLC4A2, FEM1B, OGT, HTRA1, RRBP1, PCOLCE, CDC42EP3, PRKACB, PDLIM4, MARCHF6, SDHAP1, COXFA4L2, FCGR2B, IPO9, TARDBP, PDK3, HERC2, CPS1, GAS6, SLC75A1, ACAA2, LMNB2,
ITPRID2, EPS15, CCDC92, CDK5RAP3, TSPO, KIAA0930, STEAP3, CCNF, PXMP2, SAFB, KIF13B, CNPY3, HMGCS1, HNRNPM, TENT4A, FAM193A, TRIM29, CD79A, CBS, PHF10, NOTCH1, MMP1, EPHB6

Link: https://ncbi.nlm.nih.gov/gene/4055
